Gene set: 3,3',4,4'-Tetrachlorobiphenyl 36187 human GSE6878 sample 3271
Species: Homo sapiens
Database: Enrichr library Drug Perturbations from GEO
Study: GSE6878
Set type: genes differentially expressed after treatment with a drug or compound
Resource: http://www.ncbi.nlm.nih.gov/geo/

Up-regulated or higher (341):
LSM7, RPS25, ABHD17A, RPL35, PSMC3, FAU, TALDO1, HSPA8, NELFCD, MANF, EIF3D, ANG, LOC100507328, RPL24, GPX2, PRPF40A, SERPINF1, SNHG19, BEX3, CTSA, GPN1, NDUFB5, PPT1, TMSB10, TRIB3,
UQCRH, ALDOA, PTTG1IP, SLC16A3, LOC645166, TRMT112, CCT2, MSRB1, SLIRP, RPL28, FABP5, RPL27, SPCS1, TOMM5, OST4, MT-ND3, COCH, NDUFV2, PGM1, TUFM, POLR2G, BAG3, IGDCC3, ADSL, H3P6,
ZDHHC20, WDR83OS, RARS1, ATXN10, DNAJB11, EIF3L, ZDHHC7, PRMT1, SEC31B, NHERF1, RPS11, SNORD104, ATP1A1, MAPRE1, C3, COL9A3, HLA-B, COASY, RPL26, IRX3, GPX4, VKORC1, RPS15, NQO1, MGST2,
AUP1, RPL7L1, UQCRQ, COX8A, NDUFA9, PI4KAP2, CLTA, APOE, IMP4, MCM2, RBX1, ALDH18A1, H3-3B, PPP1CA, SNRPF, SNRPB2, ATP5MK, CIAO2B, NOP10, BOD1, ATP5F1B, FBL, ECI2, RPL18, MIF,
RNPS1, LONP1, PAPSS1, EVA1A, OAZ1, NEAT1, ASGR2, COPE, DSP, HMGB1, ATP6V1F, ATP5MC1, IFRD2, IFITM3, NAXD, SCAND1, UBE2C, MDH2, XBP1, ODC1, ATP1B3, PRPF8, GNB1, ATP5MF, ATP5F1E,
SEC61A1, RNASET2, RPL13AP6, CRLF1, COX7C, COA3, GABARAP, IPO4, CYBA, NDUFS5, MZT2A, EIF4A1, MAP2K1, EIF1, SNHG16, KRT18, NME1, CYC1, NME1-NME2, CSNK2B, PRDX4, SNHG6, AKR1B10, PSMD14, PPIA,
NDUFB9, HMGN2, METTL23, EIF6, LOC100505937, ENO1, SEC13, CRELD2, HACD3, DDOST, NHP2, ADI1, EIF4H, ASL, NSA2, NDUFA13, BAG6, KRT10, BSG, RPSA, XRN2, PSMC1, RAN, HLA-C, SEPTIN2,
C4A, SRXN1, SAPCD2, PTDSS1, RPL36, ATP5ME, PLOD3, UBC, SERPINE1, CCT4, GAPDH, PHB1, TOMM6, S100P, NOP58, CCT7, CCN2, ETFB, IFITM2, MRPL36, ARCN1, NDRG1, PSMC5, METTL5, RPL23A,
SSR4, RPL21, PEG3-AS1, RPL12, SEM1, PRAG1, UBA52, RPS5, HSPA1A, DNAJB1, GNG5, SLC7A5, GPT2, HAUS1, NDUFB11, APMAP, ABCF1, TSLIG1, LGALS3BP, FGL1, TMEM181, NBPF14, UQCR10, COX7B, CDK4,
MYDGF, PFDN5, ZFAS1, AMBP, SNRPG, ACY1, PRPF19, C19orf53, RPS9, SRSF2, SRP68, EIF3H, MYL6, RPL22, SEC61B, RPS19, RPN2, GPI, SAE1, HSPE1, PLOD1, RPLP1, SNRPD2, NOMO2, YIF1A,
NDUFB4, SLC25A6, ATP5MG, CENPW, JTB, PPP4C, GARS1, DEK, PSMD2, SNURF, TMA7, MLH1, CKS1B, F2, EIF3CL, MRPS24, HYAL1, RACK1, RPS28, TGFBI, STUB1, POLR2J, LOC728825, BOLA2, DLK1,
RAB8A, CHCHD10, MST1, TXN, DYNLT1, NT5C3B, PHB2, ECHS1, RHOA, PGAP6, POLR2L, SLC38A2, NDEL1, C14orf119, RPS20, TXNDC12, RPA3, MZT2B, RTRAF, DNAJA1, NDUFC1, TPX2, RPL37, MRPL27, DBI,
TMEM258, CSTB, PLCXD1, SDF4, TPI1, SOD1, NDUFAB1, SERPINA3, SF3B5, SNRPB, RPL3, NACA4P, COX6B1, HSP90AB1, RPL32, APOC1, P4HB, GSTO1, RPS26, ROMO1, FTH1, RPL8, MEA1, EIF2S2, DHRS1,
ORM1, RPL30, PRDX5, APOB, DHX15, OXA1L, NDUFS3, RELN, TM4SF5, GLRX, EIF3I, TXNDC5, APOA1, BANF1, SERPINA5, QARS

Down-regulated or lower (259):
ACTN4, AMZ2, TM9SF2, ALDH2, UGDH, RPL5, NPM1, HNRNPUL1, H1-0, GMNN, PEBP1, SAT1, TPT1, LDHA, IER3, AGRN, HNRNPA3, HNRNPH1, IFNGR2, FGG, EEF1A1P9, PABPN1, TMED2, HNRNPDL, CKB,
KPNA2, NOTUM, ACLY, FADS1, MTCH2, PSME1, TGFBR3, HADHB, FASN, A1CF, RPL6, RPS2, GPC3, SETP4, HMGCS1, GOLPH3, IMPA1, BEX1, PKM, NARS1, MALAT1, DPM1, SP5, VDAC3, RPS3,
ID3, HK2, SHLD2, HNRNPA1L2, LOC399491, INTS13, YWHAE, LBR, HSP90AA1, UGT2B28, NAA20, SELENOP, DDX21, PFN1, MORF4L2, SMS, SUMO2, MT2A, APOH, LAPTM4A, ZNG1A, DUSP9, VDAC2, RAB1A, IDH1,
CSDE1, CTNNB1, H2AZ1, FTH1P5, PEG10, RPL34, PTPRO, TUBB3, UGT2A3, TFRC, SRP14, GASK1B, SMG1P5, FUCA2, TUBB, SKP1, BPIFB2, NCOA4, MYL12B, HIGD1A, IGFBP4, TBC1D10B, UBA1, RPN1, HACD2,
SRP9, EGR1, RPL38, NDUFB3, ERH, MT1X, FTL, ARL6IP1, PLS3, AHSG, IER2, HNRNPK, ID2, KLF6, LARP1, EEF1A1, TMEM123, CBX3, COX7A2, PIM3, ARID3A, CALR, ACTG1, SEC23A, DDX5,
RPL10A, AFP, ATP5MC3, MT1H, STRN3, LYRM1, YES1, MT-CO3, BTBD1, TUBA1C, DNAJA2, AKR1C1, MLF2, NDUFS2, SERPINA1, MIR1244-3, RPL36A, RPS6, GRINA, ABCC2, NDUFC2, SRSF5, DARS1, PABPC3, ZFP36L2,
KLF10, VDAC1, NCKAP1, RPL17, YRDC, LYZ, SRP54, RNASE4, HIF1A, TOB1, SRSF9, MRPL50, UHRF1, DDX39B, RPL7, DUSP6, PSAT1, PARK7, HNRNPA1, CCT6A, JAG1, BMP4, RPS27L, GABARAPL2, MTA1,
SET, OPHN1, MSMO1, SUMO4, TIMCC, RPL23, YWHAQ, MT-ND4, RPS29, APOA2, LASP1, PCBP1, ACTL6A, DHRS2, ANXA5, SPRY1, LUZP6, MT-CO2, RPS13, SCP2, NDUFA1, DKK1, WEE1, UBA2, COX7A2L,
TBCA, MRPL51, CEBPA, ARPC3, DDIT4, VAT1, IGFBP1, BTBD3, PEDS1-UBE2V1, MRFAP1, PRDX3, EEF1B2, MAGEF1, FKBP1A, MID1IP1, SLC35G2, NUCLEOLIN, XPOT, ZYX, PHLDA1, ZFP36L1, CBX4, GLUD1, SMNDC1, KDELR1,
MT-ND2, ACTB, RAB5C, HSD17B11, TOP2B, SRSF6, FOXQ1, OSBPL9, SMARCA1, HYOU1, CCNA2, RPS4X, MAPK6, ACAT2, GGH, GDF15, CTNND1, BLCAP, PTP4A1, MTHFD2, PTGES3, MT1HL1, SDC2, HMGN1, SERINC5,
MRPL33, IGF2, HMGB2, MIR21, CTDNEP1, RAB6A, PABPC1, DCAF6, ACADM
